Organism: Homo sapiens
Source: Harmonizome dataset CMAP Signatures of Differentially Expressed Genes for Small Molecules
Set type: small molecule perturbation
Association: gene-small molecule associations by differential expression of gene following small molecule perturbation
Measurement: gene expression by microarray

Increased expression (98):
ACVR1B, ADAM12, ADAM8, ADGRB1, AFDN, ANKH, ATP8A2, B3GNT4, BRME1, BTNL3, C4BPA, C6, CD3D, CDK19, CDO1, CFHR4, CHRNA4, CLEC2D, CLPS, CNR1, CNTLN, COL13A1, COPZ2, CSF1, CYP2C9,
DCTN1, DDX3X, DGCR8, DGKG, DKFZP434C153, DMPK, DPF1, EFEMP2, FAM76A, FBLN1, FBXW4P1, FLRT2, FOXH1, FOXI1, FSTL3, GABRB2, GAP43, GGT1, GLIPR1, GPR183, GRIA3, GRIN1, HGF, HNF4A, HOXB5,
IFT27, IGFBP5, INE1, INPP4A, IRAK3, KCNA5, KCNJ5, KLRD1, KRT17, LAMP1, LMF2, MEGF8, MIP, MMP25, MNMIP1, MS4A3, MUC2, MYO7A, OR7A10, PAK4, PCDH12, PEX16, PLXDC1, POM121, PRMT2IP,
PSG4, RAB40AL, SARM1, SEMA3B, SLC10A1, SLIT1, SLN, SNPH, SPINK5, STS, TAOK2, TGM2, TNFAIP2, TNFRSF25, TRIM10, USP2, VHL, WDR55, WNT16, ZFP64, ZMAT4, ZNF536, ZNF639

Decreased expression (98):
ABI3BP AFAP1 ANXA2P3 ARHGEF3 ARPIN ATAT1 BAK1 C14orf93 C5AR2 CES3 CHKB CHM CHRM3 CHST10 CHST11 CLEC4E CLIP4 CORT CPNE7 CYP2B7P DDX54 DENND2B DSPP ETAA1 F3
FAM169A FAM204A FER FSD1 GABRA2 GAMT GLS2 GNB1L GPR3 GRPR H2AC17 HLA-J HOXB2 IFT140 IGFBP6 IL12RB1 INCENP INPP1 KCTD20 KPNA5 LRP5L MAB21L4 MCOLN1 MDM4 MRPS18C
NME5 NT5C OTUB2 PADI1 PDE6C PRICKLE3 PRSS16 RAB3A RAB3D RAB8B REM1 RFXAP RGS2 RHOBTB2 RNF122 RPL13P5 RPL23AP32 RRAGB S100A9 SCML2 SERPINE2 SGCG SIK1 SLC22A14 SLC22A4
SLC25A23 SLC25A40 SLC3A1 SPAG4 STARD5 TGFBR1 THRAP3 TMEM242 TNFRSF11A TNS2 TRPC5 TTBK2 UPK3B USP27X XAB2 ZNF205 ZNF254 ZNF304 ZNF350 ZNF446 ZNF484 ZNF675 ZNF701

Gene list: cotinine-5611
